Gene set: CPC008 HEPG2 6H-ncgc00165193-01-10.0
Species: Homo sapiens
Database: Enrichr library LINCS L1000 Chem Pert
Set type: genes differentially expressed after treatment with a drug or compound
Resource: https://clue.io/

Up-regulated or higher (50):
HEMK1 BMP7 EPB41L3 FPGS DNTTIP2 SLC5A6 DNAI2 HDC HTR3A DPM3 GNAT1 PKP3 NPAS2 AP1M2 RPAP1 GPR22 KLHL26 ANKRD12 COPZ2 ZNF79 ZNHIT2 ERC2-IT1 ASB4 ABCA1 CLN3
MBNL1 ZNF783 CDC40 ASPN DUT CD81 XPNPEP2 EIF4B SMC1A GRWD1 AAK1 GUCY1B1 HTR5A VAPB BNC2 APBA1 ZNF787 CCND2 ATP2B2 CA4 ZNHIT6 HDAC6 HACD3 DYRK2 ZWILCH

Down-regulated or lower (46):
ACKR2, AHNAK, AKR1C1, API5, ARHGAP15, ARIH1, BRCA1, CAMLG, CCND3, CHERP, COPZ1, CPNE6, CPOX, CTSD, DBI, DCAF6, DHRS2, DSG2, DYRK2, ELF5, EYA2, FBXW4P1, GLT8D1, GNA11, GNB1L,
GNPDA1, GPAA1, HOXD10, IGF2R, IGFALS, IPO7, ITGA2B, MAGOHB, NPHS2, NR2E3, NRP1, OXCT1, PROM1, PSMB10, PVALB, RNPS1, SGF29, UBE2L6, ULK2, ZMIZ1, ZNF132
